Organism: Homo sapiens
Source: Enrichr library LINCS L1000 Chem Pert Consensus Sigs
Set type: genes differentially expressed after treatment with a drug or compound
Resource: https://maayanlab.cloud/sigcom-lincs/#/Download

Up-regulated or higher (246):
ABCC1, ABCC3, ACOX2, ACSL1, ACTG2, ADCY9, ADGRG2, AHNAK2, AKAP12, ALDH3A1, ALDH4A1, ANKRD10, ANO1, ANXA3, AQP9, ASS1, ATP1A2, ATP2A2, ATP6V1D, ATP7B, AUTS2, B4GALT5, BBOX1, BEX3, C1QA,
C1QB, CA12, CARD8, CCL4, CCNA1, CD58, CDH2, CDO1, CEACAM5, CEMIP2, CHI3L1, CHN2, CHST15, CIT, CLIC5, COG7, COL4A1, COL4A5, COL4A6, COL7A1, COL9A3, CRABP1, CRABP2, CRCT1, CREG1,
CRYAB, CSRP2, CST1, CXADR, CXCL14, CXCL9, CYB5R2, DCHS1, DCLK1, DENND5A, DIP2C, DLD, DNAJA3, DNAJB6, DUSP22, DUSP3, EAPP, EDN3, EFEMP2, EGR2, ELOVL6, ENO2, ENPEP, EPN2, EPS8L2,
ESR1, EXPH5, FADS2, FBLN5, FERMT2, FGFR1, FOXF1, FSTL1, FYN, FZD2, GABRP, GCNT3, GOLGA8H, GPM6A, GPX3, GSTT1, HAUS2, HCLS1, HLA-DPA1, HLA-DPB1, HLA-DQA1, HMG20B, HOMER2, HOXA10, HOXB2,
HSD17B6, ICMT, IGFBP2, IGSF3, IMPA2, INSIG1, IRS1, KANK2, KCTD14, KIAA0232, KIF14, KLK10, KLK11, KLK12, KLK6, KLK7, KLK8, KRT14, KRT23, LAMA5, LAPTM5, LBH, LIMCH1, LOXL2, LPL,
LSM5, MAB21L1, MAOB, MAST2, MATN2, MBOAT2, MGLL, MKNK2, MLEC, MLPH, MME, MOXD1, MPHOSPH8, MPPED2, MSN, MSX1, MTCL1, MYH10, MYLK, NAV2, NEBL, NES, NIT1, NMU, NOTCH2NLA,
NPIPB3, NPR3, NPTX2, NRIP1, NT5DC2, NVL, OXTR, PBX1, PCGF2, PCK1, PDE4B, PDE8B, PDLIM1, PDZK1, PIAS3, PLAC8, PLAT, PLEK, PLPP2, PNMA2, PODXL, POR, PPBP, PPP2R5A, PPP2R5C,
PROM1, PRR11, PRSS8, PTN, PTPRC, PTPRE, PXDN, PXMP2, RAB15, RAB4A, RALGPS1, RASSF2, RBM26, RBP1, RCAN1, RET, REV3L, RGCC, RPS4Y1, RRAGD, SALL1, SAV1, SCUBE2, SDC3, SEMA4D,
SERPINA5, SERPINB4, SERPINB9, SGCB, SH2B2, SLC1A1, SLC39A8, SLC47A1, SLC4A4, SLC5A6, SLC67A1, SLC7A7, SLCO1B3, SOX11, SOX9, SPRY4, SRGN, SSBP2, STK25, SYNM, SYT17, TCF7, TFAP2C, TFF3, TIMM22,
TMCC1, TMPRSS3, TMSB15A, TRAF3IP2, TRAK2, TRIM16, TUBA1A, TUBB2B, TXNIP, UBE3B, VASH2, VIM, VPS28, VPS41, ZBTB1, ZEB1, ZHX2, ZIC1, ZMYM2, ZNF160, ZNF721

Down-regulated or lower (243):
KRT19, ODC1, SLC2A3, GYG1, PDK1, PPP2R3C, C2CD5, KYNU, DDX21, ERBB4, FDX1, PTP4A1, PLTP, CRH, OAS2, DENND1A, CCL20, DAXX, PPIF, ZNF395, YAP1, CHGB, SCGB2A2, KRT20, ADRB2,
EPS8, MYO5A, APOBEC3B, LEFTY1, SEMA3C, THBD, CAPN2, CIAPIN1, KDELR3, PSMD4, COL6A2, PRPF4, CPB1, ACOT9, BZW2, UFD1, PRKCH, SLC38A2, SLC25A46, S100A9, EXOSC4, VCAM1, DNAJC9, AOC1, CHMP6,
PI3, PMAIP1, PLA2G4A, CHCHD7, SHC1, AKAP7, MRPL33, PTRH2, ARPC5L, PRKAA1, CTSZ, ARHGAP4, CCN3, TMEM126B, CAPN1, SVIL, HERPUD1, LRRC17, SOSTDC1, PEG3, LPAR6, STUB1, S100A8, CARMIL1, PRNP,
IFIT1, BIK, PTPRF, RNF128, DEFA4, PDZRN3, FOSB, JAK2, PVR, ACSM3, P2RX5, PON2, SINHCAF, GALNT1, FST, SLC25A14, MMP9, ZFPM2, GLO1, CXCL1, ZBTB16, ITGAV, PTGER3, REX1BD, CAPG,
ADAMTS1, PLSCR1, ID1, CXCL8, CSRP1, IVNS1ABP, TENT5A, TGFBR2, OLA1, GLRX2, HMGA2, RSL24D1, BGN, HK2, TPSAB1, FXYD2, RFC5, PPP3CA, IL6, CD7, KLF4, AK1, MRS2, CDKN2A, PTX3,
BIRC3, ETNK1, CLDN1, ENDOD1, SPTAN1, TMEM47, ATF3, THBS2, RAB32, SERPINE1, FOSL2, DHRS2, DLAT, AP1S1, ARL2BP, SUGCT, DEPTOR, SMURF2, NECAP1, MRE11, MRPS30, TRAPPC2L, FAS, RAD23B, WASHC4,
ERAP2, COMP, FAR2, GSTO1, QPCT, CXCL2, CEBPD, SERPINB2, MPZL2, MAMLD1, LAMP5, IL13RA1, TNFAIP2, PNKP, NCBP2, SURF1, COL8A1, SPRED2, CSGALNACT1, ADAT1, FGFR3, HSPA14, TSPAN7, SUMO3, GATA2,
PRKACB, CCL2, MMP8, S100A10, RIOX2, LTF, CKB, AKTIP, STAR, ACAT1, ACOT13, SPATS2L, LGALS3, ANKRD49, PARL, FOS, RRM2, AREG, SLC1A4, HOXC6, APOBEC3G, YWHAH, C1QBP, SPINK1, MAD2L1,
PDP1, EIF5B, IARS2, ISG15, NMD3, DRG1, AHR, SCAND1, CEMIP, SLC6A15, TIMM8B, TSC22D1, RANBP1, ST14, ELANE, PTK2B, TAX1BP3, GRB10, RRS1, PIAS2, HCCS, PARM1, CXCL3, MED17, INHBA,
RXYLT1, SATB1, ALDH2, KLF9, TXNDC9, CASP4, ST18, ZPR1, GATA6, NR4A2, SMAD5, ANXA2, KCNS3, ELN, NINJ2, FXYD3, GALNT3, CFB

Gene list: Deserpidine
